Organism: Mus musculus
Source: Enrichr library RNAseq Automatic GEO Signatures Mouse
Set type: genes differentially expressed between conditions of a GEO RNA-seq study

Up-regulated or higher (250):
Rflnb, Ikzf3, Ripor2, St8sia4, Psme2b, Efna1, B3gnt5, Mefv, Klrc3, Bsn, Ajuba, Ccl21a, Cyp51, Angpt2, Dbn1, Zfp831, Trim30a, Col5a3, Tpcn2, Rab11fip5, Slc15a3, Armcx2, Cd22, Efnb2, Ccdc88c,
Col1a2, Smox, Chd7, Ear1, Uchl1, Ighv1-81, Pdgfb, Mical1, Cenpt, Lrch4, Psat1, AW011738, Dll4, Notch3, Gmip, Dgat1, Col1a1, Sec31b, Zbp1, Atp13a3, Vegfc, Ptpre, Gja5, Ivns1abp, Szt2,
Prkg1, Melk, Chrm3, Ighd, Igkv17-127, Ankrd9, Ighv2-5, Pag1, Dnhd1, Epsti1, Esm1, Tnfrsf26, Gm28043, Ms4a6b, Pnpla7, Ifi209, Fcmr, Stk10, Plk3, Igf2r, Mrtfa, Kif23, Fbn1, Itga2, Ptpn22,
Myh11, Btla, Tgif1, Fam13b, Arap1, Ly6d, Sipa1l2, Cyth4, Igkv15-103, Ccr7, Ptk2b, Krt86, Myo9b, Fanca, Adgrb1, Kif15, H2-DMb2, Spata13, Slc16a6, Adcy7, Cdt1, Nr4a1, Chn1, Slc45a4, Tmem131l,
Xylt1, Igfbp3, Cd19, Rap1gap2, Ighm, Rassf2, Lonrf3, Lmnb1, Cacng1, Gm11346, Dclre1c, Itga4, Pde4a, Stil, Heyl, Serpine2, Ms4a1, Inpp4a, Ddx60, Xkr6, Igha, Tagln, Mecom, Dock2, Plat,
Tm4sf1, Cdk1, Rffl, Cacna1e, Oaz2, Igkv9-124, Nod2, Hmcn1, Svil, Gm15696, Scn3a, Lyst, Gm37559, Ltbp2, Flna, Kmt2d, Or2y7, Tro, Samhd1, Epx, Efr3b, Alpk1, Pou2af1, Ngfr, Prex1,
Cacna1i, Pfkfb3, Pdia5, Gcnt1, Exoc3l4, Ctsg, Cdk6, Hcls1, Rnase6, Zfp871, Knl1, Lrig1, Bhlhb9, AC109138.1, Trim11, 9930111J21Rik1, Arhgap4, Runx1, Oas3, Zbed6, Kntc1, Bltp3b, Nbeal2, Kcnj8, Susd3,
Sox13, Ptp4a3, Hey1, Nat8l, Col6a5, Fgl2, Kcnj2, Tox2, Oas2, Perm1, Klhl6, Rasa3, Hmgn2, Thbs1, Elf4, Cxcr4, Siglecg, Efnb1, Septin4, Arid3b, H2-Ob, Acta2, Unc13d, Jag1, Ccn2,
Nts, Hmgb2, Gpx8, Agrn, Pclaf, Ighv1-53, Irf4, Arhgef18, Chst2, Spon1, Il18rap, Pcdh17, Cbl, Tbx5, Tspan32, Pcsk5, Plagl1, Igfbp5, Utrn, Sfmbt2, Igkc, Carns1, Ear6, Lnpep, Hs6st1,
F830016B08Rik, Rrm2, Cmklr1, Galnt15, Cyp3a44, Dgkh, Tnfrsf13b, Csf2ra, Osm, Fmnl1, Gm18289, Pik3cg, Nav2, Cd4, Tex15, Pax5, Ptpn14, Adgrg6, Hmgb1-ps8, Sh3bp2, Dock10, Kif21b, Fes, Cd82, Ctps1

Down-regulated or lower (250):
Khk Kank3 Jam3 Gosr2 Emc2 Ces3a Ecm1 Ift70a1 Scarb2 Cdh13 Zfp423 Stbd1 Snx29 Ang Cd47 Ermp1 Gpr157 Arl4a BC029722 Lhx6 Pde2a Hvcn1 Slc43a3 Cntfr Rerg
Slc18a2 Msi1 Mylip Pmp22 Il13ra2 Cgnl1 Cbfa2t3 Cdk18 Dennd2c Ypel2 Tnxb C1qtnf6 S100a1 Rarg Lonrf1 Enpp5 Dennd4c Ptch2 Ctnnal1 Sema3d Lhfpl2 Ackr3 Cnih4 Gstk1 Nrxn2
Add3 Dhrs3 Ryk Tcn2 Tpt1 Sgpp1 Zfp706 Sucla2 Plxnc1 Trib2 Dpp7 Snx24 Smco4 Cfap43 Col13a1 Vamp5 Ltc4s Cetn3 Gm6158 Slco2a1 Agtrap Selenoh Cox7a2 Acer3 Sapcd1
Trpc3 Paip2b Tspan7 Fam167b Jup Dtnbp1 Slco2b1 Mt2 Ap2a2 Akr1b8 Kifap3 Rnf130 Agpat4 Pcmtd1 Atg4b Rcn1 Ptgs1 Krtap9-22 Sptssa Coxfa4 Aldh9a1 Selenop Fabp5 Tgm2 Amigo2
Tmem140 Fas Fmo1 Nqo1 Tmem64 mt-Atp8 Gng11 Ifitm10 Ca8 Scn1b Pink1 Ier3 Crygn Slc7a7 Or2v2 Mug1 Tshz2 Fam20a Celf4 Cxcl12 mt-Nd6 Nr1d2 Lrrc8c Thbd CR974586.4
Serpinb6a Rasd1 Cd59a P2rx4 Ddah2 Sgce Atp11c Vstm4 Twist1 Vwa7 Bmp4 Wnt2 Rspo3 Ntng2 Mt1 Mup18 Spryd7 Wdr91 Bace2 Lipo3 Myct1 Fcgrt Cfh Ccdc152 Slc25a37
Tusc3 Mup16 Htra3 Uqcr11 Pon1 Pnp2 Plppr5 Thsd1 Gas6 Layn Mrrf Dram2 Lamp2 Dll1 Wls Ackr4 S100a13 Olfm1 Cyren Snap29 1700025G04Rik Slco3a1 Cyp2j6 Kit Hgf
Lmcd1 Lrat Hyal1 Colec12 Hoxa2 Prcp Smpd1 Mup3 Ccdc157 Ndufa3 A2m Ahr Ramp2 Ramp3 Slc46a1 Ndrg1 Plpp1 Tmcc2 Pigp Rnase4 Cyp2c50 Nkd1 Smc6 Rarb Camk2n1
Tnk2 Il11ra3 Enho Ada Gja1 Pxdc1 Ehbp1 Gm16867 Nr2f1 Alox12 Slc61a1 P4ha2 Cdr2l Shisa9 Slc29a1 Serpina3b Camk1 Mpp1 Rab4a Gm12191 Stx2 Ttc4 Ripply3 Calml4 Inpp5a
Aass Cd59b Snx3 P2ry1 Pdlim1 Atp6v0a1 Gm3893 Zfp395 Kcnb1 Hyal2 Gm12928 Afg1l Jpt1 Tpbgl Entrep1 Hsd3b7 Dkk3 Plscr4 Pdhb Gpr146 Mup10 Wdr59 Plcb4 Cfap36 Egln1

Set: Data Sinusoidal Endothelial Niceca GSE102419 1
Study: GSE102419
